Organism: Homo sapiens
Source: Enrichr library L1000 Kinase and GPCR Perturbations
Set type: genes differentially expressed after knockdown, knockout, mutation or overexpression of the named gene
Resource: https://clue.io/

Up-regulated or higher (300):
AAK1 ABCB11 ABCG1 ABHD18 ABT1 ACKR3 ADAM22 ADGB AGAP2 AKAP5 AKT1 ALDOAP2 ALOX15 ANAPC2 ANKRD26 APC APIP ARB2A ARFGEF1 ARFGEF2 ARHGAP4 ARMH3 ART4 ATF7 ATXN3
BIN3-IT1 BIRC3 BMP8B BZW2 C1orf174 CAMTA2 CAND1 CASS4 CCDC30 CCDC33 CCDC88A CCDC91 CDC27 CDC40 CDC42BPB CDH20 CDH8 CDK11A CDK18 CDK5R1 CDKL2 CEP164 CEP170B CFAP45 CNR2
CNTNAP3B COPS8 COQ8B CPEB3 CPNE7 CR1 CRH CROCC CRTC1 CTCF CXCR3 CYLD CYP2J2 CYRIB DCAKD DCHS1 DDX27 DHODH DIAPH2 DLGAP1 DMC1 DMRT1 DOP1A DPH5 DRD4
DYM DYNC1LI2 EIF2S1 EIF3J EIF5A2 ELOVL5 EMX1 ENTPD3 EPS15L1 EPYC ERN1 ETV2 F9 FAIM2 FAM106A FAM114A2 FAM224A FBXL5 FBXO2 FBXO4 FGF4 FKRP FOXC2 FOXD1 FOXD3
FOXN3 FSTL4 FTSJ3 FZD9 GALR2 GARNL3 GDNF GFI1B GFOD3P GLRA2 GLRX3 GML GOLGA5 GPR137 GPR157 GPR25 GPR45 GPR52 GSC2 GUF1 H1-2 H2AC11 H2BC10 H2BC5 H2BC6
HAND1 HBEGF HDAC2 HHIPL2 HLA-DOA HLA-DRB6 HSF2 HSPA12A ICE1 ICOS IFIT5 IFNA2 IFNA6 IFRD1 IL3RA INPP5B KANSL2 KAT2A KCNH4 KDM4D KIF25-AS1 KLK14 KPNA6 L3MBTL1 LATS1
LOC100287590 LOC100507164 LOC647070 LPAR2 MAD2L1BP MAP3K10 MAPK8IP1 MASP2 MLL4 MLNR MOCS3 MORC1 MRPL16 MTMR8 MUSK MYCT1 NEK11 NOTCH1 NPR3 NPY2R NSUN5P2 NUCLEOLIN NUDCD3 NUDT3 NUP133
NUP188 NUP54 NXF3 OR1A2 OR1F2P OR51E2 OR6A2 OR7C1 ORAI2 ORC4 PANK4 PAPOLA PAPOLB PAPPA2 PCDH11X PFKFB2 PHF3 PIDD1 PLIN2 POU5F1P4 PPIAL4A PPP2CA PPP6R1 PRKAR1B PRKN
QTMAN RABGGTB RAD21L1 RALGAPA1 RANGAP1 RAP1B RASA3 RBFOX1 RBM17 RBM23 REC8 REPS1 RIMBP2 RIMS2 RING1 RINT1 RNF40 RNGTT RPL15 RRAD RRN3P1 RRP12 RRS1 RSL1D1 RSRC2
SARS2 SCAPER SCNN1G SEMA6A SENP3 SETBP1 SH3BP2 SHBG SIAH1 SIGLEC5 SIX2 SLC15A3 SLC1A3 SLC23A2 SLC25A21 SLC35G2 SMC3 SNRNP70 SNTG2 SOCS1 SOS2 SP2 SPATA1 SRSF4 ST8SIA4
STATH STK4 STOML2 SUMO3 SUOX SUPT7L TACR1 TARS2 TAT THBS3 THRA THTPA TJP1 TMEM208 TMEM212 TMPRSS11D TNS4 TRIM15 TRIM38 TRIT1 TTBK2 TTLL1 TWIST1 UBR2 UBTD1
UCHL1 URB1 URGCP USP14 VRK1 WASF1 WRN YPEL1 ZC3H14 ZFHX4 ZMYM4 ZNF112 ZNF134 ZNF135 ZNF157 ZNF208 ZNF236 ZNF391 ZNF484 ZNF606 ZNF614 ZNF669 ZNF749 ZNF771 ZNF862

Down-regulated or lower (300):
PIMREG, FSHR, SMPDL3A, TPGS2, TIAM2, TMEM100, MRPL41, BRCA2, IZUMO4, B4GALT7, TEX2, RAD51B, CSTPP1, MTMR14, TYMS, P2RX6, GYG1, APP, ZNF507, TIPARP, ALS2CL, C6orf120, PASK, SMARCB1, H2BC15,
PTPRF, EMILIN1, PRKAG1, TYRO3, APOOL, ZNF205-AS1, CD164, IDI2-AS1, IFNA14, TMEM242, DOCK5, EMC9, CTDP1, ENGASE, OR7E24, KIF18A, KLF15, PHYHIP, THOP1, QPCTL, NOS2, LILRA1, GJB1, PPP6R3, RNF185,
WFDC2, CDK13, WSCD2, GBA1LP, HSD17B14, ARMC8, RFXAP, LIPG, VEGFB, INCENP, HEMK1, DCAF1, C2orf68, LCE2B, KRT12, BCKDHB, NPPA, PICALM, FEM1B, SSTR5, SLC19A4P, CTDSPL, SMYD5, RPS6, GALR1,
TSC22D2, LDLR, DAZAP2, TUBB1, S100A5, TFIP11, MRPL48, PKIG, CLCN7, PKP3, HOXC13, SLC6A5, RBM4, PTPN18, LOC79999, C14ORF56, ZNF384, LRRC8E, CCNT2, RHOG, INPP5J, PDPK1, GAD2, SYCP2, MBD3,
SOX3, MUS81, DEXI, ACVR1, NUP62CL, LPIN1, PGAP2, PLD1, NEU3, TAAR2, CAMP, COMMD9, ATXN7L1, TUBD1, NEU2, ZNRD2, DRD1, PITX3, SPTLC3, IL17RC, ADM2, ROM1, TNNI3K, BET1L, VSTM4,
RNASEL, ZNF248, LOC100507424, LOC100130354, GIN1, PIP5K1A, SUPT20H, VAX2, UBE2E3, HNRNPUL2, PIGQ, PPFIA4, COL16A1, MFN1, CLEC4E, FNDC8, RPL21, ARSA, CNIH4, WSB1, FGF9, SNTB2, PPP1R2, ENTPD2, ZNF75D,
RPS12, RCAN3, ZC3HAV1, GREB1L, F10, PPDPF, ADAMTS6, ARMC7, HELZ, RTN4, NAGK, CDKN2AIP, FOLR3, ZHX3, SPTLC1, KREMEN2, FGF8, PROSER1, MED4, ATN1, ATF5, ACOT13, GABRR1, VPS33B, TUBA1A,
CRYGC, BBS4, CSTF2, SNX29P2, GLRB, PEX5, ARHGEF38, PRKRA, MTMR7, HTR2A, ST3GAL5, ULBP2, NCAPG2, NUFIP1, TOM1, ORC5, CTAGE1, TRIM17, ALX4, MED8, CIAPIN1, APAF1, PILRA, MYO5A, KIF18B,
PRICKLE3, GINS3, EPO, GUCY2F, ZNF81, LLGL2, LIMK1, RAB3GAP2, ZFYVE21, PGK1, PTPRJ, SMIM2, CCT8, SNX1, UGGT2, PCMT1, TP53BP2, UGGT1, DERL2, SCO2, TACC3, RPLP0, PTGER2, ROR2, TGFBR1,
RNF13, ATG7, N4BP2L2, FASLG, METTL2B, FBXO24, DEGS1, ITGA9, TBL3, GPR31, NAA16, ARHGEF11, SLC49A3, NFIC, KPNA1, PCYT1A, SLC2A5, KISS1, CMKLR1, GALNT14, ARFRP1, NSDHL, SLC35E2A, KMT2A, PATJ,
DHRS12, NSUN7, PATZ1, POF1B, SIGLEC8, CDH18, BMPR1A, SIKE1, RREB1, GDF15, TTLL5, HCFC1, USP27X, SQSTM1, ATP6V0D1, ARNT2, GOLGA2P5, OR7E36P, SLC5A2, TCF3, DOC2B, RHBDL1, GFER, KRT37, IKBKB,
MKLN1, LOC100131532, VIPR1, SGCG, CELSR2, CAMKK2, PPP1CB, RAB20, MIR622, SERPINB10, TRMT44, BTN1A1, AKAP7, NUP210, ALPI, ABCC8, DKFZP434C153, TRAPPC4, CD3G, TMEM8B, FIRRM, NDUFAF3, RAB26, CAMK2G, TIMELESS

Set: GPR123 knockdown 96h HEPG2
